GSE115421 Rosiglitazone shNF1 Hs Adipocyte
Homo sapiens, Enrichr library Diabetes Perturbations GEO 2022

Study: GSE115421
Set type: genes differentially expressed in disease samples or models against controls
Resource: https://appyters.maayanlab.cloud/#/Gene_Expression_T2D_Signatures

Up-regulated or higher (168):
C1QA, TPPP3, OR1J2, NACAD, CCDC87, AURKB, ZNF705G, SLC2A4RG, KRTAP4-12, GFRA2, MMP28, SBK1, TRH, FZD9, TGM4, TGM2, MYBL2, OPCML, ABHD16B, HMSD, OIP5, EEF1A2, BIRC5, LCE2A, ARHGDIA,
CAPNS2, HOXD10, TMEM158, PDF, QRFP, CDCA7, NME3, LRRC38, HJURP, IL32, KIF4A, NPAS1, PLA2G4B, RAB3A, ZSWIM4, PRR9, MIF, PTN, IGSF9B, GSTT2, ODF1, FGF16, TDO2, RUMY3, CCL25,
RRAD, SIGIRR, SLC26A1, KCNA3, CELF6, FOXP4, TAS2R19, TMPRSS9, TAS2R13, IVL, ZNHIT2, MUC13, TEX101, MKI67, CCL8, SERPINF2, IFITM1, EPS8L1, PRAF2, GPR3, ZNF628, CCL7, LMTK1, NUTM2E, NEURL1B,
MUC1, TMEM121, AHDC1, AIF1L, C3, CRIP2, GLIS1, KCNQ2, TREX2, RAMP2, CDRT4, GRIN2D, STC1, B4GALNT3, HSPA1A, CYP1A1, SEZ6L2, AKR7A3, FOXL2, CXCL1, MMP17, BCKDHA, E2F1, AS3MT, SYNPR,
PPAN-P2RY11, TOMM20L, RMI2, CHI3L1, CFB, MT2A, UBE2C, CBARP, SMCO2, SLC16A6, FNDC10, IQCJ-SCHIP1, JUP, CCDC88C, SACK1D, IFITM3, POMC, CCDC116, KRTAP1-1, PPDPF, NFE2, NUTM2A, TNFAIP6, TBX10, FRS3,
PKMYT1, FBXO2, FAM20C, STPG3, GJD3, FAM167B, SHANK3, GLRA1, PLAU, EVA1B, PTK6, MRGPRE, PHLDA2, KRTAP2-3, NKX6-2, CAPN15, MZT2B, ARC, KIFC1, HMGA1, ZNF98, MMP23B, CCL2, MMP8, CDK1,
HSPA6, VSIG8, CCDC85B, GCK, LRFN4, ADM5, PRR7, NPIPA8, TMEM74B, HS3ST3A1, CSF2, NRGN, OR2A1, TNNI3K, DERL3, RRM2, CCR10, FAM131C

Down-regulated or lower (212):
AADAC, ABCD2, ABCG1, ACACB, ACAN, ACAT2, ACOT1, ACOT6, ACSL1, ADAMTS15, ADAMTS18, ADGRG3, ADGRL3, ADH1A, ADH1B, ADIPOQ, AKAP5, ANK3, ANKRD30A, ANO3, APOB, APOBEC3A, APOL6, AQP3, AQP7,
ARHGAP40, ATP8B4, AVPR1A, BBOX1, C4B, CA3, CALCRL, CASQ2, CASR, CD96, CDKN2C, CDO1, CEBPA, CFAP65, CFAP99, CIDEA, CIDEC, CITED1, CLCNKB, CNTN4, CPA2, CPT1B, CSAD, CSF2RA, CSMD1,
CXCR5, CYP2C18, CYP4F12, DAZL, DDO, DGAT2, DIO2, DNAI1, DRD1, DSG1, DSPP, DTX4, ENPP3, FA2H, FABP3, FABP4, FABP5, FAM153A, FAM9B, FHL5, FLVCR2, G0S2, GABRA1, GCOM1, GJA5,
GLDN, GLP2R, GOLGA6L2, GOLGA6L6, GOLGA8H, GP6, GPAT3, GPD1, GPR37, GPR42, GRHL2, GYS2, HAVCR2, HCAR2, HCAR3, HCN1, HLA-DMB, HSPB3, ICA1, ID4, IL1B, INHBB, INSL6, IRF8, ITGB7,
ITIH5, KCNAB1, KCNB1, KCNC2, KCNH6, KCNIP2, KCNK13, KCNQ3, KLB, KLF15, KLHL23, KLHL30, KRT16, KRT79, LAIR1, LGALS12, LILRB3, LIPE, LPA, LPL, LRRC8B, LVRN, MAPK10, MC5R, MEST,
MMD, MPZL2, MRAP, MSTN, MUC21, MYH11, MYO7A, NDRG2, NHERF4, NPY1R, NPY5R, NR1H3, NWD2, OLR1, OPALIN, P2RY12, PCK1, PCSK2, PDE1B, PDK4, PDZD2, PFKFB1, PGR, PKP2, PLCZ1,
PLEKHG6, PLIN1, PLIN4, PLIN5, PMP2, PPP1R14A, PPP1R1A, PPP1R3A, PRAMEF1, PRAMEF15, PRAMEF27, PRAMEF8, PRB1, PRG4, PRIMA1, PRKAR2B, PRSS58, PSD2, RASD1, RFPL4A, RGS16, RNASE13, RNF125, RNF17, RXRG,
SCGN, SCN4A, SEMA3G, SH2D1B, SIGLEC14, SIGLEC6, SLC12A5, SLC15A5, SLC27A3, SLC38A11, SLC45A2, SLC5A7, SLCO1C1, SORBS1, SPACA7, SPDYE2, ST18, STK32A, STON1, STON1-GTF2A1L, SYCP1, SYNPO2, TCF24, THRSP, TMEM132C,
TMEM170B, TP53TG5, TRHDE, TRIM43, TRIM43B, TRIM49D1, TRIM64B, TRPV5, TSHR, UGT3A1, VANGL2, WT1
